Organism: Homo sapiens
Source: Enrichr library L1000 Kinase and GPCR Perturbations
Set type: genes differentially expressed after knockdown, knockout, mutation or overexpression of the named gene
Resource: https://clue.io/

Up-regulated or higher (300):
BTRC, PPARA, PRO2964, CCDC25, TIPRL, XPO7, MORC1, MAPK11, KANK3, KMT2D, CEP83, TUBA1B, PURG, RASAL2, TIAM1, IL3, PBRM1, ZSCAN12, ZNF770, FAM131B, GRM7, CCDC121, NR4A1, HCRTR1, GPALPP1,
RAX, USP49, DEDD, PDE6D, GABRA3, OPA1, ZBTB14, POU1F1, ELAC1, ADGRB3, KCNJ10, POU2F2, RPS23, OR1G1, UCP1, FGF6, DYNC2LI1, NR1H2, RNASEL, F2RL3, MMP16, VPS33A, ZBTB7C, POFUT1, SPRED2,
VEZT, NOP14-AS1, KNL1, PKD2L2, GJA4, DYRK1A, CHRNB4, MMP20, ARHGEF15, ORAI2, HCG4B, ZNF214, CYP2A7P1, DOCK6, MTHFSD, CYSLTR1, RPS4X, RNF32, IFT54, MRPS31, FABP2, LRRTM4, GPR162, TMA16, TAPBP,
TPMT, TGS1, KCNV1, GTF3C2, BRS3, ICA1, RAD52, MAGEB4, BICRA, PIK3R4, PLA2R1, GMEB2, TEX12, ZNF639, UBE2B, GSTT4, GPR4, ADRA1A, GALR2, ZNF112, IQCK, C2CD2L, IFNA5, PRRG2, UBE3A,
SART3, DMP1, ZNF79, ITGB1, ZNF391, FBXO41, RARS2, PTPN6, OPN1SW, ACOX1, RPAIN, NEUROG3, CSNK1E, SOX18, NOL10, BCCIP, GPR25, SCRN3, RPL21, FAM20B, CCDC85B, PPARD, ERP44, CYP2U1, H2BC12,
CUL3, SCN8A, PAK4, EMSY, PSME2, MAU2, TPT1, FBXO40, ZNF484, SAA3P, RIOK2, SP3P, GCNT4, ZNF80, FAM224A, GAN, TTI2, TLX2, LOC100505960, RPS6, STX6, ANKS1B, CNOT2, AMELX, NSL1,
ZPR1P1, CLDN16, DIAPH2-AS1, VSX1, MRPS18C, OGFOD1, E2F3, B3GALT4, TBR1, XRCC1, SUPT7L, NPHP1, PAK1IP1, SLC9A3, KIF24, ZNF355P, PARP1, ZNF442, EPHA5, AQR, GDF15, NPVF, SLC18A3, SUV39H2, PDE12,
PAX8, MAP1S, CCT8, SPATA31C2, ANKRD36BP2, HIF1A, FCGR1A, NDUFAF5, TRGV5, ADAMTSL2, RBBP4, KRTAP1-1, ATF6B, PPIA, KIF2A, TUBA1C, SMIM14, LOC1720, SPIDR, ZNF221, PCDHA2, PAPOLG, KIF25-AS1, PPRC1, SORCS3,
ZKSCAN8, ZSCAN2, FGF22, SEMA6B, ZNF234, RPS15A, MYCT1, DOC2A, STMN3, LGALS13, TNKS, DUSP8, ZNF222, RRN3P1, HNRNPA3P1, FAM90A1, H2AC15, TMOD2, RNF2, ACVR1B, GRM8, HEYL, ATXN3, ATP2B3, NMBR,
ZNF613, PLIN2, GABARAPL3, SLC6A2, BSDC1, TUBAL3, TNFRSF4, MATR3, H2AC4, PCDHB17P, MAGEB3, FRMD4A, AGAP2, MAPK8IP1, ZNF208, EEF2KMT, HCFC1, ZNF253, KRT19P2, MARK2, H3-4, PDZD7, HNRNPA1, SPATA1, CMKLR2,
CYP2F1, TNPO2, LPCAT3, FAM182B, SYF2, GART, VWA7, ZNF614, OCEL1, GOLIM4, TTTY2, VARS1, ZBTB6, RPL27, VPS50, NPY2R, LPAL2, MYEF2, PCDHGA1, EXOC6B, THNSL1, SIGLEC8, ARL15, MED4, CHRNA3,
TRIM31, CYB561, MYH15, PCDH11X, PMCHL1, GPR45, EEF1A1, ZNF132, MAPK8, ERAP2, SPO11, SEC14L3, SMNDC1, ZNF780B, USP22, CDH9, RPL39, MYO7B, H2BC11, ABL2, SUPT20H, FAM13C, DRD3, HNRNPA0, FSCN2

Down-regulated or lower (300):
TTLL3, MAL, SMG7, VPS53, TAB1, SMG6, OR7C2, DRG1, ODF1, SENP3, HSF2BP, KCNA2, ZMAT5, ZNF507, OR7E14P, HEMK1, AQP6, KIR3DL3, RASSF7, CTDSPL, TRPC2, TNK2, SLC9A7, DDAH1, CCDC82,
KIR2DL1, GZMM, FSTL4, GLRX3, TLE4, CASP10, DHX57, INVS, PIN1P1, AGFG2, SPDL1, OPRL1, SLCO1A2, PRR34, LYZL6, NR6A1, IZUMO4, ENTREP3, PCDHB3, SELL, MAST2, ABCG4, TXN2, KCNJ14, PVT1,
TOLLIP, CABP2, RBM5, RUNX2, CDC14A, HTR1D, PARP16, OR10C1, PACS2, AP3D1, CHML, ASMTL-AS1, PIGO, PPY2P, TBX19, ANXA2P3, HTR7P1, MC3R, SPN, RGS12, MKRN2, SAMD4A, KLHL25, AGTPBP1, SLC5A7,
CTSD, EXOC7, ST3GAL4, OR2S2, APAF1, HEXA, TRIM46, SQSTM1, DCHS2, KIF1C, SLC24A1, ZNF324B, RNF40, TBX4, MTMR3, HCN2, TOP3A, UBA3, GAB1, ANKHD1, FRS3, HOXA11, EIF4G1, PACC1, PDE4D,
ASIC2, COLQ, MELTF, CCDC134, TSR3, HTT, CBR3, KCNK7, INCENP, TNXB, ZFTRAF1, DRD4, FAH, FGF16, RSU1, RAD54L2, AGTR2, HS3ST3B1, HLA-DOA, EFR3B, HROB, CST8, TCEAL1, SZRD1, ETV2,
THOC7, AMH, TASOR, SETD2, SURF2, TMEM212, NCKIPSD, UTRN, KCNA3, NEURL1, CDC25C, GBF1, VAC14, N4BP2L2-IT2, ZZEF1, TBC1D2B, IL17RC, AKTIP, GNRH2, RECQL5, KLHL22, SLC28A2, WNT1, CA5BP1, PELP1,
SAMD4B, MTMR12, TMEM238L, KIR2DL2, BAIAP2L2, HFE, BAP1, TEX13B, TIMELESS, CXCR1, DPF3, QPCTL, EXOG, PMM1, GIP, ATP10A, ATAD5, LOC100128640, ASB7, REXO4, NOCT, PLA2G2E, RABL6, LENEP, NCR1,
RHOBTB2, SPAG7, OTOF, ZNRF4, DRD2, FASLG, TSR1, LINC03124, SLC5A4, LARGE1, GPR31, RTCB, LINC00474, ZNF654, GABRR2, KIR2DS5, ZBP1, BLVRA, KLRD1, GOLGA1, PAPPA2, NLRX1, CNTRL, SCTR, ALLC,
ZNF419, SDK2, FAM120C, SATB1, KIR2DL5A, CCDC70, PTGDR, MRTFA, CEP250, LOC730227, GALK2, HOXC6, CNNM1, SPPL2B, MAPK14, SSX7, UNC45A, HUWE1, FTL, ENOPH1, MMP27, ZNF609, PLCB2, HNF1A, ZIC4,
UQCR10, RBM4, WNT6, SYDE1, SCIN, GTF2A2, NUDT7, CBX8, STIM1, PRKN, STRA13, CHRNB3, TUBGCP5, CHRNA6, ADCK2, GALK1, ZNF384, RAB3D, ARHGAP1, HOXC11, ONECUT2, HDAC11, TRMO, XYLB, CEP104,
RFC1, ERMP1, GOLGA4, MTMR8, PLA2G3, GFRA3, EVPL, PCDHA5, PES1, MGC12488, FKBP15, TRIM25, CFAP74, ART1, PPP1R2C, ASIC3, GATA2, RGSL1, ANGPT4, CDKL2, PRY, JADE2, DGCR5, TEX15, GID4,
BET1L, TCEAL4, GPATCH8, ADGRE3, AGO4, GBX1, CCIN, GLE1, DIO3, TUB, SNTG2, PLAC4, INPP4A, ZNF467, ADAMTS13, PRDM11, LOXL3, AVPR1B, KANK2, CHRNG, MRPS28, VCPIP1, PPP2R5A, ABHD8, ARR3

Gene set: RIPK2 knockdown 96h HEPG2
